Lopinavir_SNU-423
Homo sapiens, Harmonizome dataset Tahoe Therapeutics Tahoe 100M Perturbation Atlas

Lopinavir perturbation in SNU-423 cell line (Tahoe Therapeutics)

Set type: drug perturbation
Association: gene-drug perturbation associations by differential expression of gene following drug perturbation
Measurement: gene expression by RNA-seq

Increased expression (100):
- MYH9 (myosin heavy chain 9)
- NAMPT (nicotinamide phosphoribosyltransferase)
- HIF1A (hypoxia inducible factor 1 subunit alpha)
- ELL2 (elongation factor for RNA polymerase II 2)
- PLOD2 (procollagen-lysine,2-oxoglutarate 5-dioxygenase 2)
- ARRDC3 (arrestin domain containing 3)
- UGCG (UDP-glucose ceramide glucosyltransferase)
- PHLDB2 (pleckstrin homology like domain family B member 2)
- SCD (stearoyl-CoA desaturase)
- IL1RAP (interleukin 1 receptor accessory protein)
- PGK1 (phosphoglycerate kinase 1)
- MKI67 (marker of proliferation Ki-67)
- SDC4 (syndecan 4)
- RTN4 (reticulon 4)
- USP9X (ubiquitin specific peptidase 9 X-linked)
- IGFN1 (immunoglobulin like and fibronectin type III domain containing 1)
- POLR2A (RNA polymerase II subunit A)
- TOP2A (DNA topoisomerase II alpha)
- MXI1 (MAX interactor 1, dimerization protein)
- OGA (O-GlcNAcase)
- CENPF (centromere protein F)
- ESYT2 (extended synaptotagmin 2)
- ANLN (anillin, actin binding protein)
- CTNNB1 (catenin beta 1)
- CEP250 (centrosomal protein 250)
- PRKCSH (PRKCSH beta subunit of glucosidase II)
- KIF4A (kinesin family member 4A)
- SMAD3 (SMAD family member 3)
- KLF6 (KLF transcription factor 6)
- ANKRD36 (ankyrin repeat domain 36)
- CKAP5 (cytoskeleton associated protein 5)
- MYOF (myoferlin)
- P4HA1 (prolyl 4-hydroxylase subunit alpha 1)
- CALM2 (calmodulin 2)
- TNIP1 (TNFAIP3 interacting protein 1)
- SRRM2 (serine/arginine repetitive matrix 2)
- DUSP5 (dual specificity phosphatase 5)
- ITGB1 (integrin subunit beta 1)
- TPX2 (TPX2 microtubule nucleation factor)
- SERINC1 (serine incorporator 1)
- APP (amyloid beta precursor protein)
- CEP95 (centrosomal protein 95)
- CAVIN1 (caveolae associated protein 1)
- TGFB2 (transforming growth factor beta 2)
- DSCAM (DS cell adhesion molecule)
- BACE2 (beta-secretase 2)
- NEDD9 (neural precursor cell expressed, developmentally down-regulated 9)
- KDM3A (lysine demethylase 3A)
- SERPINE1 (serpin family E member 1)
- DIAPH3 (diaphanous related formin 3)
- RRAS2 (RAS related 2)
- TMSB4X (thymosin beta 4 X-linked)
- PRR11 (proline rich 11)
- PPFIA4 (PPFI scaffold protein A4)
- XPO1 (exportin 1)
- SPTBN1 (spectrin beta, non-erythrocytic 1)
- TAF15 (TATA-box binding protein associated factor 15)
- EZR (ezrin)
- ATRN (attractin)
- PPFIBP1 (PPFIB scaffold protein 1)
- UBE2O (ubiquitin conjugating enzyme E2 O)
- GNAI3 (G protein subunit alpha i3)
- YBX3 (Y-box binding protein 3)
- YWHAZ (tyrosine 3-monooxygenase/tryptophan 5-monooxygenase activation protein zeta)
- AFDN (afadin, adherens junction formation factor)
- ARL6IP1 (ARL6 interacting reticulophagy regulator 1)
- BASP1 (brain abundant membrane attached signal protein 1)
- BCAR3 (BCAR3 adaptor protein, NSP family member)
- PLPP6 (phospholipid phosphatase 6)
- YTHDC1 (YTH N6-methyladenosine RNA binding protein C1)
- B4GALT5 (beta-1,4-galactosyltransferase 5)
- ZNF654 (zinc finger protein 654)
- NUMA1 (nuclear mitotic apparatus protein 1)
- TPI1 (triosephosphate isomerase 1)
- DNTTIP1 (deoxynucleotidyltransferase terminal interacting protein 1)
- KLF7 (KLF transcription factor 7)
- PDCD6IP (programmed cell death 6 interacting protein)
- DYNC1H1 (dynein cytoplasmic 1 heavy chain 1)
- LMO7 (LIM domain 7)
- SYNCRIP (synaptotagmin binding cytoplasmic RNA interacting protein)
- KIAA1958 (KIAA1958)
- ATP2B4 (ATPase plasma membrane Ca2+ transporting 4)
- RASA2 (RAS p21 protein activator 2)
- NKTR (natural killer cell triggering receptor)
- USP37 (ubiquitin specific peptidase 37)
- MIS18BP1 (MIS18 binding protein 1)
- CENPE (centromere protein E)
- NGLY1 (N-glycanase 1)
- AHR (aryl hydrocarbon receptor)
- FNBP4 (formin binding protein 4)
- CKAP2 (cytoskeleton associated protein 2)
- PFKP (phosphofructokinase, platelet)
- DLG1 (discs large MAGUK scaffold protein 1)
- RB1CC1 (RB1 inducible coiled-coil 1)
- TOP2B (DNA topoisomerase II beta)
- WAPL (WAPL cohesin release factor)
- GAS2L3 (growth arrest specific 2 like 3)
- TXNIP (thioredoxin interacting protein)
- RAI1 (retinoic acid induced 1)
- RPS27A (ribosomal protein S27a)

Decreased expression (100):
IQCJ-SCHIP1, GLIS3, IGFBP3, FTH1, VIM, CDH13, HMGA2, KCNMA1, IMMP2L, FRMD4A, FRMPD4, GRIN2A, VCAN, MAGI2, SPARC, DST, ZSWIM6, VCL, MARCKS, CD44, NAV1, SDK1, PTPRK, PAPPA, NDRG1,
FBXL7, NABP1, TPM1, AFF3, TMEM132D, DIAPH2, EDIL3, NHS, ADAM12, EGFR, AGAP1, UBE2E2, SFRP1, P4HB, MACF1, TANC2, EGR1, SQSTM1, INTS6, SOX5, VEGFA, RPS6, HDAC9, PDE10A, ZFAND3,
COL5A1, PHLDA1, CADM1, ZMIZ1, RND3, RBMS3, C3, FTL, ATXN1, SAMD3, CTSD, LDHA, COL6A3, ATRX, MAML2, PLIN2, TAPBP, ANKS1B, HMGA1, RAB7A, IL1RAPL1, TPM4, AUTS2, ZCCHC7, ZFP36L1,
EFNA5, GAPDH, HLA-A, CALR, BICC1, QKI, IER3, TENM2, HSP90AA1, ASPH, LOX, ARFGAP3, EPB41L2, GNB1, EXOC4, ZMYND8, HLA-B, RNF213, CITED2, NRP1, HSP90B1, PSD3, BNC2, COL1A2, LPP
